Dysregulated Vzv-Induced Cell-Cell Fusion GSE85493 1
Homo sapiens, Enrichr library RNAseq Automatic GEO Signatures Human

Study: GSE85493
Set type: genes differentially expressed between conditions of a GEO RNA-seq study

Up-regulated or higher (250):
AC069368.3 AC104534.3 AC127070.1 ACAD10 ACADM ACO1 ADAM10 ADAMTS16 ADAR ADCY6 ALX1 AREL1 ARHGAP31 ARHGAP42 ARMCX3 ARRB1 BACC1 BAHCC1 BBS9 BCLAF1 BLOC1S5-TXNDC5 BLTP1 BMPR2 BNIP3L C14orf132
C19orf12 CAB39L CABLES1 CACNA2D1 CASD1 CERS1 CHMP3 CHST10 CLMB CMTM1 COQ8A CTC-360G5.8 CTD-2319I12.10 CTSK CUBN CYB5D2 CYBRD1 CYP2U1 DERA DHX58 DIP2B DIP2C DIPK1C DIXDC1 DMXL1
DMXL2 DSTYK DUSP15 DUSP3 EFR3B ESRP1 ETS1 FAM20B FAM222A FAM53B FBXO10 FGD4 FNDC1 FNIP2 FSTL5 GABARAPL1 GABRB3 GALNT3 GAPDHS GATA4 GLIPR2 GPR158 GPRC5B GSTA1 GTF2I
GTF2IP4 GTF2IRD2B HAS2 HEG1 HERC1 HEXA HGSNAT HHAT HIP1 HIPK2 HMCN1 HPDL HPGD HPS5 IFI27 IFIT1 IFIT3 IL6R INO80B-WBP1 JAKMIP2 KANK2 KANSL3 KCNJ13 KIT KLHL24
KRTAP19-1 LARGE1 LIPA LONRF1 LPIN1 LPP LRGUK LRRC37A16P LRRC37A6P LRRC37BP1 LSS LXN LYST MAN1A2 MARCHF8 MATN2 MBP MEGF9 MET MFSD6 MINDY2 MITF MLEC MREG MRTFB
MTHFR MTMR4 MYCBP2 MYO16 MYO1D NARS2 NCOA2 NINL NOD1 NRN1 NUDT3 OR2A20P ORAI3 OSBPL9 P2RX7 PAM PCDHGA4 PCDHGB7 PCSK9 PDK4 PEDS1-UBE2V1 PER3 PERM1 PFKFB2 PGM5
PHACTR1 PHF20 PIGZ PJA2 PLP1 PLXNC1 PNLIPRP3 POLI PPARA PPARGC1A PRKCE PRRC2B PRXL2A PTPN21 R3HCC1L RAB27A RAB38 RAB9B RAET1K RAPGEF1 RBFOX2 RHOBTB1 RHOQ RIPOR1 ROPN1
RP11-15K19.2 RP11-244H3.4 RP11-290H9.2 RP11-298I3.5 RP11-453E17.3 RP11-724O16.1 RP11-96C23.11 RP5-1028K7.3 RPL14P1 RPL7P23 SBF2 SCIN SDHAP3 SEC22C SEC23A SEMA3C SEMA5A SEMA6A SGK3 SH3RF3 SLC16A10 SLC16A7 SLC24A5 SNAI2 SNN
SNX12 SOCS6 SORBS1 SORCS1 SPOCK1 SPP1 STAT5A STOX2 STXBP5 SYT13 TAB1 TBC1D22A TCAIM TCFL5 TGFBR2 THRA TMCC3 TMEM117 TMEM144 TMEM245 TMEM50B TMOD2 TMX2P1 TP53INP2 TRIB2
TRIM5 TRIM63 TRMT9B TRPM1 TRPM7 TSPAN15 TTC3 TYRP1 UCK1 UNG USP51 VEPH1 WDFY1 ZACN ZBTB20 ZCCHC18 ZEB2 ZFYVE1 ZFYVE26 ZNF395 ZNF532 ZNF664 ZNF704 ZNF815P ZZZ3

Down-regulated or lower (250):
ABHD14A-ACY1, ABTB2, AC090498.1, ADAM19, AEBP2, AHR, AP000275.65, ARAP2, ARHGAP27, ARHGAP29, ASAP3, ASF1A, ATF3, AXIN2, BCL10, BCL2L11, BCL2L12, BCL6, BICRA, BTG2, C11orf24, C9orf72, CBX4, CCN1, CCNYL1,
CDC42EP2, CDCA2, CDK8, CDKN1C, CDKN2A, CDKN2B, CFAP184, CFAP20, CFAP43, CFAP70, CHIC2, CHST2, CNOT12, CREB5, CSRNP1, CTC-429P9.4, DCUN1D5, DDIT3, DEDD2, DIPK2A, DUSP5, DYRK3, EFNB2, EGR1, EGR2,
EGR3, EIF2S2P4, ELOF1, EN1, ENC1, EPHA2, EPHA4, ERRFI1, ETS2, F3, FAM228B, FGFRL1, FIP1L1, FMNL1, FOS, FOSB, FOSL1, FOXP4, FZD5, GATA6, GBP4, GCNT1, GET4, GPAT3, GPR75-ASB3,
GPT2, GRHL1, H2AX, HAPSTR1, HASPIN, HEY1, HIF1A, HMGXB3, HSPA6, HSPA9, HTR7, IER2, IER3, IGFN1, IL12A, IL18BP, IQCB1, IRF2BPL, IRX1, IRX2, IRX5, ITPRIP, JUN, JUNB, KATNA1,
KCNN4, KDM6A, KHDRBS3, KIFC2, KLF4, KLHL15, LA16C-431H6.6, LONRF3, LTB4R, MAB21L3, MAFB, MAFK, MAMDC4, MAP1B, MAP2K3, MCAT, MCL1, MED30, MEX3B, MEX3C, MFSD2A, MICB, MIDN, MRPL38, MT-ND1,
MT-ND2, MT-ND6, MTF2, MTND2P28, MTRNR2L1, MTRNR2L12, MTRNR2L3, MTRNR2L6, NAGS, NAMPT, NBPF20, NEDD9, NEFM, NELFA, NFE2L2, NGFR, NIPAL1, NKX6-1, NNMT, NOCT, NR4A1, NRP1, ODAD1, OVGP1, P2RY1,
PARS2, PCGF1, PDE12, PELI1, PER1, PEX16, PHLDA1, PHLDA2, PIM3, PKD1, PLAUR, PLEKHF1, PLEKHH3, PLK3, PLPP3, PMAIP1, POU3F2, PPM1D, PPP1R15A, PPP1R18, PRSS53, PTGS2, PTPN12, PTPRE, PTX3,
RAB33B, RAB35, RCOR1, RFXAP, RGPD1, RND3, RNF126, RNF152, RP11-474G23.1, RP3-382I10.7, RP9, SALL1, SAMTOR, SAP30, SERTAD1, SESN2, SF3B4, SIRT1, SIRT6, SLC30A1, SLFN12, SPATA2, SPRY1, SPRY2, SPRY4,
SPSB3, SRGAP2B, SRRT, STK17A, STON2, STX11, TAF15, TBX3, TCEAL3, TCF7L2, TEN1-CDK3, TENT4A, TENT4B, TENT5C, TFAP2C, TGIF1, TIPARP, TLCD1, TLE3, TOB2, TOP1, TOR4A, TRIM8, TRPV4, TSC22D2,
TYW1B, UBE2S, UBLCP1, USP53, VDR, VEGFA, VEZF1, ZFP36, ZMYM5, ZNF416, ZNF48, ZNF503, ZNF552, ZNF596, ZNF620, ZNF669, ZNF697, ZNF7, ZNF77, ZNF799, ZNF805, ZNF816, ZNF850, ZSWIM6, ZYX
